Organism: Homo sapiens
Source: Harmonizome dataset Tahoe Therapeutics Tahoe 100M Perturbation Atlas
Set type: drug perturbation
Association: gene-drug perturbation associations by differential expression of gene following drug perturbation
Measurement: gene expression by RNA-seq

Increased expression (100):
PTMA, FTL, FTH1, EZR, NDRG1, LDHA, MACC1, PABPC1, SLC2A3, KRT18, PGK1, MAML2, SEMA3B, LOC112694756, HSP90B1, P4HA1, PTPRN2, ATP1A4, MGAT5, NFAT5, AGAP1, HSPA9, ESYT2, IRF2BP2, PKM,
GAPDH, SLC2A1, ERO1A, SDK1, TAF1D, HNRNPU, TMEM123, WDR43, KRT19, IFRD1, KDM3A, ANXA2, IMMP2L, SLC12A2, STAU1, DDIT4, GPRC5A, PPP1R15A, MYO10, CLIP2, PPARG, TJP2, AHNAK, BZW2, RSL1D1,
TTC3, PPFIBP1, FBXO11, TPM4, GFPT1, VGLL4, NFIA, ADM, CANX, EHF, MYOF, MYH14, YBX1, TOP1, LARS1, PICALM, SPTBN1, RIOK3, SLC20A1, VEGFA, RAD51B, ARHGAP32, ZMYND8, UBE2C, EEF2,
HM13, HSP90AB1, ANXA1, DLG1, TIMP2, WAC, TAX1BP1, PUM2, HSPA5, SF3B2, TARS1, GMDS, MYO1B, KCMF1, VOPP1, HDLBP, JUP, TXNIP, TAF15, FNBP1L, SETD5, SCD, KRT8, FOS, EPB41L1

Decreased expression (100):
DCBLD2 ZFAND3 RPS12 EXOC6B RPLP2 RPS6 RPLP1 ARHGEF12 NKTR YAP1 GOLGB1 TXNRD1 RTN4 LMTK2 ANKRD12 RPS29 GPHN MKI67 RPS21 PLAUR RPL35A CPEB4 EIF1 EXT1 MAPK8
ARHGAP26 LUC7L3 MNAT1 HERC1 AKAP13 RPL32 ZFAND6 RPL31 HYCC1 RALGAPB RYBP RALGAPA1 FAF2 PTPN1 RAB7A KAT6A ABTB2 HNRNPH1 OSBPL8 LRP12 NEDD4L ELP4 RPL37A PDE4D SKAP2
MAGI3 RPL34 ACTG1 CST3 MEF2A SLC25A5 XRN1 STRBP IL18 RBM25 GSK3B PELI1 TGFBR2 RPL12 BTBD9 SMURF1 AP2B1 CENPE RPL18 NPAS2 RPL21 RPL30 UMAD1 PARP14 CD46
PTBP2 SAR1A KIDINS220 WNK1 RPL38 BRAF RPS13 CCNL1 PMEPA1 CELF1 PKP4 CALM1 ZNFX1 NKD1 AGTPBP1 KIF21A PRPF40A TLK1 OXR1 RPL37 PERP RPS27 MDM2 LRBA SRSF11

Gene list: Fingolimod (hydrochloride)_SW1417
Fingolimod (hydrochloride) perturbation in SW1417 cell line (Tahoe Therapeutics)
